# BRD-K05704547

Organism: Homo sapiens
Source: Harmonizome dataset LINCS L1000 CMAP Chemical Perturbation Consensus Signatures
Set type: small molecule perturbation
Association: gene-small molecule associations by differential expression of gene following small molecule perturbation
Measurement: gene expression by L1000 assay

Increased expression (220):
SPATA7, NME1, BRD3OS, ABHD14A, LEP, CITED1, ERH, METTL1, DCTPP1, ZNF35, PHYH, DDX52, ZNF226, IKBKB, ZNF107, ERCC1, CSNK1D, FZD1, CCDC57, CENPX, PHB2, SLC16A6, BBOF1, RANBP1, GPS1,
BCO1, C10orf88, ZNF248, PDLIM1, SNRPN, ZNF430, CCR6, ZNF155, CDKAL1, ZNF91, TIMP4, SNORA21, BAALC, ASB13, USE1, PFDN5, PATZ1, FKBP4, WDR6, SFXN1, MRPS14, GTPBP8, ACTR8, GEMIN2, MATN2,
EXOG, MRGBP, DGUOK, ABCC3, LYRM4, CIAO1, TFF1, TRAF3, MARCKSL1, EXOSC2, SNRPF, FOXE1, SDC2, MAN2B1, CEP43, SLC3A1, DDX31, NOVA1, ZKSCAN7, ZNF79, ACOT11, POM121L9P, GINS1, PRDM9, DYNC2I1,
SLC25A10, ZNF14, HS3ST1, TSN, CHCHD2, GSR, NUBP1, LINC00339, ARHGEF40, PSMB3, TCEAL1, MEGF8, ITPR1, LSM2, ZNF484, ELP5, MKS1, DNAJC16, ERCC8, AP1B1, NR2F1, OXLD1, EDEM2, NOL10, RXYLT1,
NIPSNAP1, POGLUT2, USP14, PDCL, SURF1, IFT22, IPO9, PROS1, BIRC5, ZNF587, NDUFB2, MRPL52, SNHG20, KCNJ16, DENND2B, GSTM4, GRM1, EIF3L, THOC5, LAIR2, TMEM223, LHFPL6, LRP8, TUBA1B, RPP14,
HLA-DRA, IGFBP7, HDHD3, ZNF253, GRWD1, NUDT6, CD84, APOL2, SPPL2B, ERGIC3, TRIM9, HOXA10, ARMCX4, YEATS4, ZNF395, CSF2, SPA17, COQ4, CDHR5, SPINK5, FOXD1, SNRNP40, GFAP, SEC61G, MR1,
SDHAF3, TAF13, FCER2, ELP3, ENOSF1, WDR70, MATCAP2, GMEB1, HSBP1, MED18, MAP3K20, ZFP30, PCDHGA10, ZSCAN9, NKAPD1, HEY1, HDAC4, ZNF76, ZNF180, GABRG2, GGT5, EPPIN, EN2, DPH5, DBF4B,
CYP2A13, SREK1IP1, OPHN1, LRP2, TMEM208, SUMO4, PLIN1, COQ3, ENO2, GFRA1, MAP3K9, KLHL12, XYLT2, AP1G2, HDDC2, MRPL58, ZNF117, FANCA, TTC12, ACOX2, GNG4, PAX5, BLTP2, ABCG2, DCAF13,
MCRS1, EREG, RBBP5, NQO1, BBS10, PLAAT2, RPL27A, LSM6, DIS3, PDSS2, LYRM2, NOP14, KRT24, HEMK1, NUP85, NOTCH2NLA, MRPS7, TSPO, CCDC30, ORAI2

Decreased expression (203):
PTTG1IP SRD5A1 PSIP1 CD46 EPRS1 TMEM131L SEM1 TBC1D4 TJP2 GADD45B PPP2CA PDHX ZNF451 ST6GALNAC5 N4BP1 ACTN3 SH3BP4 PLAG1 ISOC1 HSP90B2P WAPL HDAC5 EFNA1 CUL3 DDIT3
TNFRSF1B TAP2 STK25 SH3YL1 SERPINI1 LDB2 ACTA1 SEPTIN2 DCTD CLEC1B ARHGAP26 ARIH1 ITGB5 OTUD4 SETD3 DYNC1LI1 CHCHD7 ZFAND5 CAB39 WNT7A KLC1 PIK3R4 CDC37L1 ADAMTS1 CD93
ARPC2 FAM53C TTC17 MBNL1 TCAF1 CEP55 FNBP1 TTN RAPGEF5 TAP1 LAMP2 SRPK3 TMEM87A BNIP2 SCARB1 ELOA PEX13 KHDC4 RAB21 SYPL1 HSD17B12 MFGE8 ZFAND3 COL5A2 LRPPRC
CDR2 VAMP7 BMPR2 WDR26 NBR1 ELF2 DDN RAB35 TNFSF4 CCT3 CLINT1 EFHD1 HSD17B4 GP9 PAPSS2 BLTP3B SH3BP5 RIPOR2 ZNF263 PPP1R16B TUBB1 EPYC GCH1 LTN1 THAP9-AS1
TMPRSS4 RIMBP2 SLC28A3 NR4A1 PRKCI SRPK1 GFRA3 PLXND1 USP25 IGF2R DEPP1 NDEL1 PSPC1 ESRRA SUN1 CPNE3 RIOK2 OVGP1 MORC3 LARP4 SERINC1 TENM3 EXOC6B ATP6V1B1 WARS1
IK NRGN PICALM TOR1B MCUB XPOT TSPAN8 MYH8 KIAA0040 MAG C2 MTDH ACTN2 DCP2 G3BP1 YTHDF3 ATG9A IL23A INTS13 NOAZFP HLA-DQB2 RNF34 KLKB1 HDLBP RBM15
DOK2 PIK3C2A YTHDC2 UBE2A EMC2 RCOR1 SCPEP1 SLC38A1 DNAH9 CSNK1A1 PAPSS1 ITGB1 ANKS1B PPM1B PANX1 GSK3A HSPA2 ITGB1BP2 PRSS1 RSRP1 OSBPL8 CXCL9 MEF2D TMPO CD8B
CSRNP2 MYOZ1 F10 ROBO4 AGFG1 HJURP DAPK3 TIPARP AGER PHF3 HAND2 DSP PRSS12 CLDN11 RDH8 SPG21 PPP2R5A DPYSL2 LAMP3 CCND3 SECISBP2L ANKHD1 ZBTB11 BICD2 WNK1
DDR1 LMNA ACSL3
